Organism: Homo sapiens
Source: Harmonizome dataset CMAP Signatures of Differentially Expressed Genes for Small Molecules
Set type: small molecule perturbation
Association: gene-small molecule associations by differential expression of gene following small molecule perturbation
Measurement: gene expression by microarray

Increased expression (100):
ABCG1, ABHD6, ACKR5, ADGRL1, ALDH4A1, ALOX5, ANK2, APC, ARHGAP26, ATP6V0A2, BAZ2A, C11orf16, C3orf18, C6, CA5B, CEP250, CNNM2, COL11A2, COL14A1, COL8A1, COPE, CREM, CSGALNACT1, CYB561, CYLC2,
DDX3X, DGCR8, DLC1, DNAH17, DNAJB5, DNAJB9, DNAJC3, DOCK4, DRC4, DUSP1, EFNA3, FAAP100, FAM3A, FBXL7, FOSB, GEM, GOSR2, GPC1, GPM6B, H3C11, HNMT, HYOU1, IFITM1, IFT140, IGHMBP2,
INO80B, KCTD17, LRRC23, LZTR1, MANF, MAP4, MIR22HG, MIR9-1HG, MT1G, MT1HL1, MT1X, MT2A, MX1, MXD4, MYH10, NOX1, NTRK2, OAS3, OMG, P2RY11, PDCD6, PDIA4, PGBD5, PHF7, PNMA3,
PRPH2, PTCRA, PTPN11, RUBCNL, SEC23B, SH3BGR, SLC22A17, SPR, SPTLC2, ST3GAL2, TAGLN3, TBCD, TCEAL2, TECPR2, THBS1, TMEM209, TPH1, TSC22D2, UAP1L1, WIF1, WIPI1, WRAP53, ZFYVE9, ZNF205, ZNF384

Decreased expression (100):
A1CF, ANXA2P3, ASB6, BAHCC1, BBC3, BEND5, BTBD2, C14orf93, CCL4, CD320, CDKL1, CGREF1, CHRNA9, CLEC3B, CX3CR1, DGKG, DPY19L1P1, EEF1AKMT3, ELSPBP1, ERI3, ERN2, F3, FCGR1A, FGF9, FLRT1,
FRMD1, GABRA4, GGTLC1, GJA1, GNG7, GPR3, H4C1, HCAR3, HNRNPA3P1, IL1RAPL2, INF2, INO80D, IPPK, KCNA3, KLHL27, LOC730101, LOXL3, LRP3, LTBP2, METTL8, MINAR1, MREG, MRPL44, MVD, MVP,
MYBBP1A, NINJ2, NPFFR1, NSD1, NUPR1, PACC1, PDE12, PDGFD, PDLIM1, PKIG, PLA2G2A, PLTP, PPM1E, PPP1R3C, PPP4R3B, PTCD1, RCAN3, RGS13, RNF122, RTL10, S1PR4, SALL2, SCARB1, SLC35F6, SLC9A1,
SP140, ST7L, STEAP3, SUV39H2, TET3, THBS4, THEM6, TIGD6, TMEM254, TNFRSF14, TNNT1, TPM3, TRAF1, TUBG2, USB1, VILL, VN1R1, ZBTB22, ZC3H3, ZFHX3, ZHX2, ZNF282, ZNF34, ZNF493, ZNF862

Gene set: estrone-3071
